Organism: Homo sapiens
Source: Enrichr library LINCS L1000 Chem Pert
Set type: genes differentially expressed after treatment with a drug or compound
Resource: https://clue.io/

Up-regulated or higher (51):
- BNC2 (basonuclin zinc finger protein 2)
- ANK1 (ankyrin 1)
- TIMCC (TIM double twin CX3C motif chaperone)
- CASP1 (caspase 1)
- B3GALT1 (beta-1,3-galactosyltransferase 1)
- PTK2B (protein tyrosine kinase 2 beta)
- ULK2 (unc-51 like autophagy activating kinase 2)
- PPWD1 (peptidylprolyl isomerase domain and WD repeat containing 1)
- TAFAZZIN (tafazzin, phospholipid-lysophospholipid transacylase)
- BRCA2 (BRCA2 DNA repair associated)
- HSP90B1 (heat shock protein 90 beta family member 1)
- BCAT2 (branched chain amino acid transaminase 2)
- NREP (neuronal regeneration related protein)
- ABCA1 (ATP binding cassette subfamily A member 1)
- ANXA2P1 (annexin A2 pseudogene 1)
- ERG (ETS transcription factor ERG)
- CAPZA2 (capping actin protein of muscle Z-line subunit alpha 2)
- ASGR2 (asialoglycoprotein receptor 2)
- IFNA2 (interferon alpha 2)
- CCL25 (C-C motif chemokine ligand 25)
- ADH5 (alcohol dehydrogenase 5 (class III), chi polypeptide)
- BIRC3 (baculoviral IAP repeat containing 3)
- ZNF586 (zinc finger protein 586)
- IGHM (immunoglobulin heavy constant mu)
- IQCH (IQ motif containing H)
- DICER1 (dicer 1, ribonuclease III)
- SYNGR3 (synaptogyrin 3)
- DTL (denticleless E3 ubiquitin protein ligase adapter)
- HIC2 (HIC ZBTB transcriptional repressor 2)
- BCR (BCR activator of RhoGEF and GTPase)
- MAP4K5 (mitogen-activated protein kinase kinase kinase kinase 5)
- ERLIN1 (ER lipid raft associated 1)
- CTRB2 (chymotrypsinogen B2)
- AMZ2 (archaelysin family metallopeptidase 2)
- HSPH1 (heat shock protein family H (Hsp110) member 1)
- GAPDH (glyceraldehyde-3-phosphate dehydrogenase)
- GOLGB1 (golgin B1)
- AKAP9 (A-kinase anchoring protein 9)
- LDB3 (LIM domain binding 3)
- EDEM3 (ER degradation enhancing alpha-mannosidase like protein 3)
- TBC1D1 (TBC1 domain family member 1)
- ASRGL1 (asparaginase and isoaspartyl peptidase 1)
- FAM135A (family with sequence similarity 135 member A)
- FN1 (fibronectin 1)
- POLD4 (DNA polymerase delta 4, accessory subunit)
- ACTL7A (actin like 7A)
- NOX4 (NADPH oxidase 4)
- C11ORF48
- CDHR1 (cadherin related family member 1)
- ATP6V1E1 (ATPase H+ transporting V1 subunit E1)
- CALU (calumenin)

Down-regulated or lower (33):
SPAG7, AFF1, ASMT, AOAH, MTCL1, CARD8, HAVCR1, ACOX1, KRT31, ARHGAP33, OTUB1, BNIP3, FGA, MRPL24, HOXD10, PAFAH1B3, CNOT4, NPAS1, DYRK1B, JMJD6, BHLHE40, CLEC1B, CETN2, HBB, RETREG2,
CR2, NRIP3, BAHCC1, CCDC30, ALDH9A1, CPNE6, ALDOA, GPR161

Gene list: CPC008 PC3 24H-ncgc00182378-01-10.0
